Organism: Homo sapiens
Source: Enrichr library LINCS L1000 Chem Pert
Set type: genes differentially expressed after treatment with a drug or compound
Resource: https://clue.io/

Up-regulated or higher (108):
ADA2, AKR1B1, AKR1C1, AKR1C2, ALCAM, ALDH5A1, ANXA3, ASAH1, ASS1, ATP2A3, AZU1, BLNK, BRCA1, CA2, CAMP, CCND1, CCND3, CCT6A, CFB, CFH, CHI3L1, CLEC11A, CLGN, CLU, COL11A1,
COL1A2, COL5A2, COMP, CP, CSDE1, CXCL5, DIRAS3, DLD, DNAJC9, EFHD1, EHD4, EIF5A, EPHX1, FGF2, FGG, FTH1, FYB1, GADD45B, GAL, GAS6, GPX1, GREM1, HLA-DQA1, HLA-DQB1, HNRNPD,
HOMER2, IGFBP3, IKZF1, IL1R1, IL2RG, IL7R, ILF3, ITGBL1, LAMP3, LCN2, LRRC15, LTF, MAP4K4, MCUR1, ME1, MMP1, MMP3, MUC1, NEBL, NUPR1, OVGP1, OXCT1, P4HTM, PADI2, PDZD8,
PF4, PLLP, PLPBP, PRG2, PSAT1, PSPH, PTGS1, QDPR, REEP1, RETREG1, RGCC, RSAD2, S100P, SCUBE2, SERPING1, SLC39A14, SLPI, SPINT2, SQOR, STAT1, STC1, STS, SULF1, TAL1, THY1,
TMEM45A, TMPRSS3, TNNC1, TPM4, UCHL1, UCP2, XAF1, XIST

Down-regulated or lower (134):
- TUBB2A (tubulin beta 2A class IIa)
- DUSP6 (dual specificity phosphatase 6)
- TRIM9 (tripartite motif containing 9)
- DNAJB1 (DnaJ heat shock protein family (Hsp40) member B1)
- CDKN2C (cyclin dependent kinase inhibitor 2C)
- ZNF184 (zinc finger protein 184)
- SERTAD3 (SERTA domain containing 3)
- THAP11 (THAP domain containing 11)
- S100A2 (S100 calcium binding protein A2)
- MCL1 (MCL1 apoptosis regulator, BCL2 family member)
- GTF2B (general transcription factor IIB)
- DUSP5 (dual specificity phosphatase 5)
- HSPA1A (heat shock protein family A (Hsp70) member 1A)
- GEM (GTP binding protein overexpressed in skeletal muscle)
- TSC22D2 (TSC22 domain family member 2)
- JAG1 (jagged canonical Notch ligand 1)
- ABCA8 (ATP binding cassette subfamily A member 8)
- IST1 (IST1 factor associated with ESCRT-III)
- METTL3 (methyltransferase 3, N6-adenosine-methyltransferase complex catalytic subunit)
- NOTCH2NLA (notch 2 N-terminal like A)
- DUSP4 (dual specificity phosphatase 4)
- CASP3 (caspase 3)
- VEZF1 (vascular endothelial zinc finger 1)
- ITIH5 (inter-alpha-trypsin inhibitor heavy chain 5)
- MARCKSL1 (MARCKS like 1)
- IER5 (immediate early response 5)
- WEE1 (WEE1 G2 checkpoint kinase)
- CD58 (CD58 molecule)
- KHDC4 (KH domain containing 4, pre-mRNA splicing factor)
- IER2 (immediate early response 2)
- PTRH2 (peptidyl-tRNA hydrolase 2)
- NFKBIA (NFKB inhibitor alpha)
- FASTKD5 (FASTK mitochondrial RNA regulator 5)
- TM4SF1 (transmembrane 4 L six family member 1)
- DDIT4 (DNA damage inducible transcript 4)
- PLIN2 (perilipin 2)
- HPGD (15-hydroxyprostaglandin dehydrogenase)
- MAPK6 (mitogen-activated protein kinase 6)
- IDI1 (isopentenyl-diphosphate delta isomerase 1)
- SCAND1 (SCAN domain containing 1)
- POLG2 (DNA polymerase gamma 2, accessory subunit)
- SLC5A3 (solute carrier family 5 member 3)
- MAF (MAF bZIP transcription factor)
- DOCK4 (dedicator of cytokinesis 4)
- PHF3 (PHD finger protein 3)
- ZFP36L2 (ZFP36 like 2 zinc finger CCCH-type)
- SPRR1B (small proline rich protein 1B)
- ZBED5 (zinc finger BED-type containing 5)
- TIPARP (TCDD inducible poly(ADP-ribose) polymerase)
- LGALS1 (galectin 1)
- SGK1 (serum/glucocorticoid regulated kinase 1)
- SPRY2 (sprouty RTK signaling antagonist 2)
- SLC33A1 (solute carrier family 33 member 1)
- GSPT2 (G1 to S phase transition 2)
- SMG8 (SMG8 nonsense mediated mRNA decay factor)
- MED17 (mediator complex subunit 17)
- ATP6V1D (ATPase H+ transporting V1 subunit D)
- CDK7 (cyclin dependent kinase 7)
- PIK3R4 (phosphoinositide-3-kinase regulatory subunit 4)
- FOXJ3 (forkhead box J3)
- ERBB2 (erb-b2 receptor tyrosine kinase 2)
- TM2D3 (TM2 domain containing 3)
- ZBTB1 (zinc finger and BTB domain containing 1)
- LAMTOR3 (late endosomal/lysosomal adaptor, MAPK and MTOR activator 3)
- SOX9 (SRY-box transcription factor 9)
- ARID4B (AT-rich interaction domain 4B)
- CD24 (CD24 molecule)
- MGP (matrix Gla protein)
- SETD5 (SET domain containing 5)
- KRT14 (keratin 14)
- SLC38A2 (solute carrier family 38 member 2)
- FN1 (fibronectin 1)
- TLE1 (TLE family member 1, transcriptional corepressor)
- LMO3 (LIM domain only 3)
- HOPX (HOP homeobox)
- N4BP2L2 (NEDD4 binding protein 2 like 2)
- OAT (ornithine aminotransferase)
- CCNA2 (cyclin A2)
- JPT1 (Jupiter microtubule associated homolog 1)
- ZBTB5 (zinc finger and BTB domain containing 5)
- IER3 (immediate early response 3)
- HSPA8 (heat shock protein family A (Hsp70) member 8)
- NFIL3 (nuclear factor, interleukin 3 regulated)
- MTF2 (metal response element binding transcription factor 2)
- MAT2A (methionine adenosyltransferase 2A)
- TBX3 (T-box transcription factor 3)
- ZNF292 (zinc finger protein 292)
- NFIB (nuclear factor I B)
- TSC22D1 (TSC22 domain family member 1)
- ADORA2B (adenosine A2b receptor)
- CLEC2B (C-type lectin domain family 2 member B)
- CDKN1B (cyclin dependent kinase inhibitor 1B)
- DCLK1 (doublecortin like kinase 1)
- GNAS (GNAS complex locus)
- PELO (pelota mRNA surveillance and ribosome rescue factor)
- PRAME (PRAME nuclear receptor transcriptional regulator)
- HSPA6 (heat shock protein family A (Hsp70) member 6)
- HES1 (hes family bHLH transcription factor 1)
- CXCL14 (C-X-C motif chemokine ligand 14)
- AHR (aryl hydrocarbon receptor)
- ZMIZ1 (zinc finger MIZ-type containing 1)
- SPRR1A (small proline rich protein 1A)
- RGS2 (regulator of G protein signaling 2)
- CCNE2 (cyclin E2)
- HNMT (histamine N-methyltransferase)
- CCNG2 (cyclin G2)
- SMPDL3A (sphingomyelin phosphodiesterase acid like 3A)
- ISG20L2 (interferon stimulated exonuclease gene 20 like 2)
- CANT1 (calcium activated nucleotidase 1)
- LPAR6 (lysophosphatidic acid receptor 6)
- RSRP1 (arginine and serine rich protein 1)
- BTBD3 (BTB domain containing 3)
- KDM5B (lysine demethylase 5B)
- ID3 (inhibitor of DNA binding 3)
- SSR2 (signal sequence receptor subunit 2)
- SS18L2 (SS18 like 2)
- TOB1 (transducer of ERBB2, 1)
- BAMBI (BMP and activin membrane bound inhibitor)
- BTG2 (BTG anti-proliferation factor 2)
- NET1 (neuroepithelial cell transforming 1)
- DNAJA1 (DnaJ heat shock protein family (Hsp40) member A1)
- FZD7 (frizzled class receptor 7)
- SERPINB5 (serpin family B member 5)
- CLP1 (cleavage factor polyribonucleotide kinase subunit 1)
- EGR3 (early growth response 3)
- CDC42EP4 (CDC42 effector protein 4)
- ID1 (inhibitor of DNA binding 1)
- SUV39H1 (SUV39H1 histone lysine methyltransferase)
- SMAD7 (SMAD family member 7)
- JUNB (JunB proto-oncogene, AP-1 transcription factor subunit)
- KRT18 (keratin 18)
- POLR1D (RNA polymerase I and III subunit D)
- NRIP1 (nuclear receptor interacting protein 1)
- CCNF (cyclin F)

Set: LJP006 A375 24H-mitoxantrone-10
